Organism: Mus musculus (genes given as human orthologs)
Source: ChEA3 benchmark signatures
Content: genes that go down after a single transcription factor is knocked out, knocked down or overexpressed (GEO study)

Genes (299):
AADAC, AAMP, AARS1, ABCC2, ABCE1, ACAA2, ACTB, ACTG1, ACY3, ADI1, AHCY, AHSG, AK4, AKT2, ALDH3A2, ALDOA, ALDOB, APLP2, APOA4, APOB, APOC1, APOH, AQP9, ARF4, ARF5,
ARHGDIA, ARL5A, ARPC3, ARPC4, ASS1, ATF5, ATP1A1, ATP6V1H, AUP1, AZIN1, BAG3, BCL6, BSG, C1QC, CAMK2B, CANT1, CCT4, CD74, CD99, CDHR5, CDK2AP2, CDKN3, CHCHD7, CHD4, CHP1,
CHPT1, CHTF8, CITED2, CLEC4F, CLTC, COG6, COL9A1, COLGALT1, COMT, COPA, COX6A1, COX7C, CPS1, CPT1A, CRELD2, CSDE1, CSNK1G2, CST3, CUTA, CYP2E1, CYP7B1, DAP, DHRS4, DIO1, DNAJA1,
DNAJC3, DRAP1, DSG2, DSTN, DXO, DYNLL1, DYNLL2, EDEM2, EEF1D, EEF2, EFNA1, EGFL8, EGFR, EIF3G, EIF4A3, EIF5, ELAVL1, ELOVL6, EMD, ENTPD5, EPN1, ERRFI1, FAAH, FBL, FKBP1A,
FKBP2, FLII, FMO5, FN1, FOXA3, FURIN, G0S2, GCSH, GLUL, GM2A, GNAI3, GNMT, GORASP2, GPD1, GPLD1, GPX3, GRINA, GSK3A, GSTM1, GTPBP4, GUK1, H1-2, HDGF, HDLBP, HES6,
HINT2, HMGCS2, HNRNPM, HPX, HSD17B11, HSD17B12, HSP90B1, HSPA1B, HSPH1, IFI27, ITIH3, JAK1, KIF20A, KRTAP5-1, LAMP1, LAPTM4A, LITAF, LMO7, LPGAT1, LRPPRC, LRRC58, LRRC59, LTBR, LY6E, MAN2A1,
MANF, MAP1LC3A, MBD6, MCL1, MDH2, MID1IP1, MIF4GD, MRFAP1, MRPL28, MRPS34, MXD4, MYL12A, NAA60, NDUFA6, NDUFS2, NHERF1, NIPSNAP1, NISCH, NNMT, NNT, NR1H3, NREP, NUCLEOLIN, NUDCD2, OGDH,
ORM2, PCBP1, PCBP2, PCSK6, PDHA1, PDIA3, PERP, PEX11A, PEX6, PIGR, PIGT, PLG, PLIN2, POR, PPIA, PPM1A, PPP3R1, PRDX1, PRKACB, PRKCSH, PRNP, PSAP, PSCA, PSMD11, PTHLH,
PTP4A1, PTP4A2, RAB5C, RAB8A, RAI1, RALY, RASGRP2, RCAN1, REEP6, RETREG2, RHOA, RNASEK, RNF10, RNF149, RPL19, RPL34, RPL8, RPLP0, RPS2, RSPH1, S100A13, SAMM50, SARDH, SC5D, SCAMP3,
SCX, SEC11A, SEC13, SEC16A, SEC23B, SEC24C, SEC31A, SEC61A1, SERINC1, SERP1, SFTPB, SH3D19, SIAH2, SKP1, SLC25A19, SLC25A25, SLC25A39, SLC25A47, SLC26A1, SLC35B1, SLC35D1, SLC37A4, SLC39A7, SLC52A2, SLC66A2,
SLC6A13, SNAP47, SNX3, SOD1, SQSTM1, SRM, SRP9, SSR3, STIM1, SURF4, TAF10, THRAP3, TKT, TLCD4, TLE5, TMED2, TMED9, TMEM14C, TMEM205, TMEM234, TMOD3, TMSB4X, TNPO3, TOMM7, TPP1,
TPT1, TRADD, TRAM1, TRAPPC3, TRIM28, TSC22D1, TSPAN4, TSPO, TYSND1, U2AF1, UBAP1, UBB, UBE2L3, UBQLN1, UQCR10, USP10, USP2, VAMP8, VNN3P, WBP1L, WDR83OS, XDH, YIPF1, YWHAZ

Experiment: CLOCK MUT MOUSE GSE454 CREEDSID GENE 1530 DOWN
